# BRD-K54606188_(+)-JQ1_HCC515_24_h_3.33_um

Organism: Homo sapiens
Source: Harmonizome dataset LINCS L1000 CMAP Signatures of Differentially Expressed Genes for Small Molecules
Set type: small molecule perturbation
Association: gene-small molecule associations by differential expression of gene following small molecule perturbation
Measurement: gene expression by L1000 assay

Increased expression (118):
1060P11.3 AAMDC ADCY9 ADI1 ADIRF AKAP12 AKR7A2 ALDH2 ANO10 ARHGAP29 ARL8B ASMTL ATOX1 BCL11A BEX1 BNIP3L BZW2 C6orf62 CALM1 CAP2 CCNG2 CD59 CIRBP CLIC3 CLIC4
CPNE3 CTSA CTSD CYP4B1 DNAJC6 DUSP1 DUSP10 DUSP6 ELOB EMC3 FKBP1B FOLR1 FUCA1 GABARAPL2 GALC GM2A GPX1 GPX3 GRN GSN H1-2 H2AC11 H2AC25 H2AC6 H2AC8
H2BC12 H2BC12L H2BC21 H2BC4 H2BC5 H2BC6 H2BC7 H2BC8 H2BC9 H3C10 H4C8 HHEX HLA-DQA1 HSPB8 IFI27 INPP5F KDM5A KLHL24 KRT6A LAMP2 LCN2 LGMN LMO2 LRPAP1 LXN
MAN1A1 MAP1LC3B ME1 MYLIP NEBL NEU1 PALLD PCYOX1 PECAM1 PIK3R3 POLD4 POLR2L PRAF2 RAP2A RB1CC1 RHOA RHOB RRAGC SAT1 SCAND1 SCG2 SERPINB1 SQSTM1 STOM STX7
STXBP1 TIPARP TM7SF2 TMEM50A TMOD1 TMT1A TPP1 TSPAN13 TSPYL5 TUBA1A TXNIP TXNRD1 UCHL1 VAT1 WASHC4 WDR45 WDR47 YPEL5

Decreased expression (120):
TIMM9, COL4A1, CRLF1, SFRP4, PLBD1, IGLV2-23, IGKV1-5, CDCA3, TCIM, CDC45, TSPAN8, CXCL14, STEAP1, MAL, CTSH, DNAJC12, APOBEC3B, PRIM1, TMEM97, NDP, CYP1B1, PAICS, HPGD, MCM10, SERPINA1,
ATF4, SPC25, RRM2, STEAP3, DPT, MCM5, ORC1, CXCL2, PYCR1, FHL2, GRB14, IGKV4-1, TOP2A, ATF1, MYC, FKBP11, CDH2, SLIT2, MCM2, RAB20, CDC6, DUSP2, POLR1G, CDK1, IGHM,
CCL2, CD1E, POSTN, TYMS, RAB25, COL6A1, VCAN, FOSL1, LTF, IGF1, FBLN1, BIRC5, COL5A1, NIBAN1, USP1, PLK1, SPR, ZWINT, BDH1, HSPA8, POLE2, VDR, GPR171, IGFBP4, PCLAF,
IL17RB, JADE2, AQP3, RGS2, IFI16, C1R, SLC4A4, FAP, GRWD1, CDK4, LOX, TPSAB1, IGLJ3, PCOLCE, ANK3, DOCK10, SPINK1, PSMB8, HSPD1, MCM4, JCHAIN, MAPK13, KLF4, COL15A1, SORBS2,
MTA1, APOBEC3G, P3H2, BAD, GOLT1B, EMG1, DTL, TNFAIP6, COL4A2, CXCL8, LEF1, RBM47, COL3A1, RAD51AP1, CCNA2, LPAR1, NMI, LGALS3BP, TPSB2, CASP7
